# NRAV experiment 285

Organism: Homo sapiens
Source: LncRNA2Target, expression changes after lncRNA knockdown or overexpression

Genes that go up (753):
UXS1, C11orf21, PCBP2, ATN1, PRMT1, RSU1, MYL12B, TM4SF1, GOSR1, BRI3, HAPLN3, FAHD2B, SLC25A6, CTSA, BAG3, GRHPR, HNRNPA0, WBP1, BRICD5, HIBADH, FBLIM1, PSMF1, ARL6IP1, ITGB1BP1, SSR2,
USP10, HAS3, GABARAP, BCKDHA, TRMT61A, ERG28, PRPH2, ADIPOR1, LOC644936, JKAMP, NAXE, SSR4, CCL2, DRD2, TIMM50, BUD23, CCND2, UBE2H, B4GALT3, MAN2C1, RPS7, UBQLN3, ZNF518A, POLG2, PRDX3,
LRP5, SPG21, DCP1A, SDHB, CDK11B, CDH24, SDCBP, CYBA, LSM2, ACTR2, ACTG1P4, EIF3I, RPL5, CD151, GOLPH3, NIPSNAP1, VTI1B, TMEM60, PCBP1, LIMK2, COPA, IDH3B, TMBIM6, TYMS, PDAP1,
ELANE, TAGLN2, SLC25A11, RSPRY1, ILF2, RPP14, DRAP1, PTMS, IFIT2, CDK2AP1, WDPCP, FBXO7, PON2, G6PC3, TSPAN17, GLRX5, EGLN2, CD99, H2BC21, RAB5C, SAE1, UTP4, CLK3, TRAPPC1, RDH11,
EEF1A2, PIP4K2C, NUP62, YY1, FOXI1, TMEM147, IMMT, PARVB, MRPL10, SLC25A39, CXCL8, TMEM183A, SETD5, HNRNPK, KDELR1, MYL12A, SEC31A, MTHFD1, ACTG2, PSENEN, PLSCR1, KRT83, KMT2A, NELFCD, SERF2,
CEP104, C12orf75, TNFRSF12A, MKRN1, KRTAP19-2, ERH, THAP11, SHKBP1, ARPC2, TXNDC12, MPV17L2, SDC4, CSNK1E, CSNK2A3, PLK2, BECN1, HLA-F, CLN3, GNAS, PRMT5, L3MBTL1, OPLAH, SERHL2, DUSP1, SNX3,
XBP1, BCAS2, SLC71A1, WARS1, CAPNS1, LHX5, GRAMD1A, RBBP7, ATP1B3, KIF22, SHC1, P2RY4, ACTG1, CARD9, TMCO1, PSMD8, TRUB2, SLC16A4, RER1, CNBP, ACLY, FA2H, KCNE2, RSAD2, ARL16,
TPGS2, LUC7L2, FBXW5, LOC100130451, TADA3, ENO1, CYCS, ZBTB35, PSME4, TCF23, FOXF1, UNC80, RNF5, GLA, RND3, TKT, TPM3P9, IFITM2, ATP6V0E2, LASP1, GPX2, GSR, ERGIC2, ACTB, H2BC13,
PPIA, DDX21, IFNGR2, PDIA3, VCX3B, IFT22, GFUS, KANK4, KRTAP5-1, PDZK1IP1, AKR1C3, FKBP1A, GDE1, DERL3, RAB14, EIF4G2, PABPC1, GHITM, IDH2, SRR, PTBP1, CMIP, EIF3L, MGST1, ODF2L,
ACTC1, MORF4, EPHX1, PSAP, VDAC1, IDH1, CSNK2B, ELF3, SERF2-C15ORF63, CREG1, TFDP1, SLC3A2, SMO, PKM, TUBB4A, CTSV, ANLN, EN2, RPS5, TMEM109, CDC42EP2, LAPTM4B, CAV1, POTEKP, TMSB4XP8,
AHCY, S100A16, HMGB1, FOXA2, LOC100506290, URM1, VCX, CAPN2, WDR46, CDC42EP3, CD9, ANP32D, LOC100289580, CDC20, COX7C, CCDC8, PRPF31, RUSC2, TRAP1, KRT16, PPBP, LAP3, DDOST, BCAT2, C19orf53,
KRT7, HDAC3, BAX, PXMP2, HNRNPCL1, MGAT4B, DECR1, H2BC19P, TRIM39, NXF1, AK1, YIF1A, GPR137, UROS, ARPC5L, PMAIP1, LTBP3, RACK1, PTDSS1, HSD17B11, HSP90B1, S100A10, ETS1, PYM1, DMTN,
PRSS23, CCT8, CTDNEP1, GTF2F1, NFE2, SLC38A1, UBA52, OK/SW-CL.58, C1QL1, TTN, FXYD5, PMF1, SLC66A1, RPL15, PLPBP, SPATA13, PYGM, TMED2, GSDMC, LOC100131821, OLA1, BBS5, PEPD, ATP5MC1, YWHAH,
SUMO2, RNF24, ITGB1, TOB1, CHRNB1, PSMB8, AATF, SULT1A3, RRM2, FZR1, DNPEP, PSMD5, SLC35B1, PEX11B, CEACAM6, PDPR, KIF23, HIGD1A, LTAP1, BZW1, TMEM14C, C12orf43, RPS9, MORF4L2, ACOT2,
GSTP1, DPEP1, UBAC2, CRYZ, CRIP2, LOC401261, RHOC, MYO1C, CYP2S1, TCF7L1, CHRM2, SRP68, KHSRP, DMAC2, BTF3, APH1B, HNRNPA1L2, AKR1C1, SRSF9, TRIM62, CACYBP, LENG8, GPI, CIZ1, SPATA20,
RABEPK, GLO1, SIX1, MGLL, TMEM59, GDI1, CTSB, CAT, RRAS, KLF4, LATS2, SERTAD3, OASL, KRT18P55, CERS2, LOC100288910, CFL2, PA2G4, UBB, RCN2, HLA-G, ZNF346, TMEM141, CFAP20, PGAM4,
GLUD1, MARCKSL1, SCPEP1, DDI1, C9orf78, FKSG49, RAB13, PFN1, SEC13, NOVA2, MYOF, COMP, USF2, CRABP2, ANAPC15, MPV17, QARS, LBH, ARL2BP, JMJD6, MLST8, CLP1, DSP, CAP1, RPS24,
DPY19L2P2, HSP90AB3P, CD7, CCN1, GTF3A, ZNF767P, PTGES3, WDR1, RPL10L, RPL14, GOT2, CCL5, AGRN, MBD2, EIF3H, LOC100652901, ME2, CHADL, PLOD3, RPS11, PHACTR4, EEF1A1, SHMT2, PPP1R18, COPS7B,
ACTR3, ANTXR1, ATP6V1F, CLEC2D, GAMT, BANF1, YWHAQ, LILRA4, NOP56, SUCLG2, HMGA1, EIF3G, GUK1, PEBP1, NIP7, RPS18P9, S100A14, DRG1, PRRT2, ITGB5, PPP2CA, KLF6, TMEM179B, WIPI1, RPL10,
RUVBL1, AFF4, ARPC1B, SYNGR2, CLU, TMEM14B, CASC3, SNRPB, GNB1, RRN3, TECR, NT5C3A, NDUFB5, PLTP, MFSD1, WASH3P, REPIN1, SH3KBP1, SRP9, SH2B3, ATXN2, OCM, EIF3K, ASPH, CHD8,
PLOD2, SNRPC, PCDHB3, EIF2B1, TM9SF1, DYNLRB1, NACA, ARF4, LOC399900, ANP32A, LINC02591, PRM3, SPC24, AKR1B1, HNRNPAB, PSMA4, SUPT5H, DDA1, H2BC26, CMTM6, ATP5MC2, RLIM, RSKR, UBE3D, FLII,
RPL10A, IFT52, MAFG, FAU, FGF7P6, ZSCAN2, NKX2-5, LOC100287869, LY6S-AS1, RPL18, PABPC3, KRT8P41, BSG, CAV2, ACTN4, LINC01949, SELENOF, EI24, CDK2AP2, SRSF4, YWHAB, TMSB4X, NDUFV1, DPY19L1, DUSP4,
KRABD2, NFKBIA, SUPV3L1, XRCC6, TSPO, ODC1, BCAR1, PIM3, PPDPF, CNIH1, ZNF222, USP4, KRT86, LOC100133039, ALDH3A1, MTCH1, COX7A2L, DNAJB11, ISG20L2, LOC645984, HIPK4, CRTAP, PLP2, RBCK1, POLR1E,
FBXO6, TPT1, LOC442132, OAZ1, RABAC1, SLC25A3, HNRNPUL1, SDHC, ADAMTSL4-AS1, ERAL1, EPHA2, PCED1A, GBF1, EIF4H, PRPF4, VPS11, RMI2, SNHG29, EEF1D, HADHB, DNAJB1, TPI1, GOLGA6L1, USP18, NAA10,
MACROH2A1, TM4SF4, STAG3L3, HLA-B, TAF10, LOC101929163, EMP3, OXA1L, TNFRSF10D, PRAME, KPNA2, AUP1, S100A3, YBX1, TMEM40, TPM1, PTPN6, SSRP1, STRAP, PSMD13, SPTBN1, ANAPC5, TMEM41A, SGTA, ZNF672,
CAV3, PERM1, TUBB6, ETV2, WASHC1, UPK1A, CPT1C, PNP, SGPL1, APOBEC3B, MGAT2, PGAM1, PLS3, BRK1, CFL1, NEK5, PRELID1, PPIL1, MDH2, GAPDH, IER3, FKBP4, LRRC37BP1, TFG, PPP1R2P1,
VPS52, CCND1, AP2M1, NME4, DCTN3, COPS3, AKT1S1, SH3BGRL3, VIM, GOLGA6L2, DBI, SERPINE1, GIMAP6, PGD, TRAM1, APH1A, TSG101, RPL8, AURKA, CPSF3, HLA-A, DDX3X, PSMA2, ANXA2, KRT1,
CTSS, RPL13, LAPTM4A, TMED3, RAE1, GPX1, LOC100506634, LY6E, G6PD, ANXA5, ALG8, PLAUR, RBMS1, STMN1, CUX1, TXNDC5, COPZ1, NFATC3, TIMM17A, EIF4B, LGALS1, RPL7L1, PERP, TNFAIP2, COTL1,
VPS29, LMAN2, CTNNA1, ACTA1, BSCL2, HSP90AB1, CDIPT, GET3, DYNLT2, TMX2, DSTN, P3H3, UBE2I, DNAAF4, PCGF2, RHOA, OGFOD3, HSP90AB4P, GABARAPL3, RPL4, LOC100131719, TUBA8, TRIM56, IFI44L, TMEM230,
EIF2AK2, EIF4A1, EIF2A, BBLN, SMARCC2, YWHAZ, PPP1R14B, ADI1, KRT85, RAB1A, PSMD10, TLE5, LTBP2, EDARADD, MON1A, FOXM1, TMEM106C, RPS2, EMC3, IFITM3, H2AZ1, DNAJC4, MRPS7, TM7SF3, BLOC1S5-TXNDC5,
SRM, GYPB, PYCR2

Genes that go down (811):
SMPD1, MT1A, HOXC9, SSC4D, ATP5IF1, H2AC15, OSTCP1, H4C6, COASY, H3C11, FAM120A, SFXN5, H4C2, COMTD1, PPA1, LIME1, ZNG1A, MATCAP1, GUCA2B, ARL3, LARP6, VWA3A, NOTUM, MRPL33, CBR1,
PCSK5, ABHD1, CCDC6, MCRIP1, SULT1A1, PNMT, CD209, PCLAF, UXT, PCDH8, H2AZ2, BCRP2, HBP1, LIF, SPRN, ZBTB5, LOC100129763, CIMIP2A, FKBP2, POLE4, NTRK1, FKBP3, MRPS35, PDRG1, ATP5F1E,
RASEF, NAMPT, TMSB10, CKS2, TNFAIP3, ADM, KRTCAP2, LOC400627, TRAPPC5, EP400, NDUFAB1, SAMD10, TXNL4A, COX7A2, CHST6, EXOC4, ARL6IP4, COL18A1, CIRBP, TNFRSF25, SVBP, KRR1, PSMB10, PTTG1, RAB24,
FGL1, METTL4, RPS12, MLPH, ANP32B, OAS1, RAB5IF, APOC2, RPL17, OR5D13, SRCIN1, TECPR1, ATP9B, NOXO1, APOC1, EIF1B, MRPS18C, S100P, GNG13, ISCU, SELENOI, MPST, MRPL41, SMOX, C1orf53,
CPLANE2, ATP6V0A1, CST5, UTP14C, MUC1, PARP14, BEX3, ISG20, MRPL11, CDC26, SLC34A1, CAB39, AHR, SAMD4B, EIF3A, ENO2, FZD10, CFB, POLR3H, COL23A1, KRTAP1-1, SLC52A1, ATP6V1C2, S100A13, PCDHA1,
NOLC1, MS4A5, CKLF, MCL1, GNMT, TRADD, CREM, RNF181, H2AC17, SOX9, HOXB5, FIS1, H2AC25, ST20, RPS13, NDUFV3, NIN, MRPL53, NTN3, TOP3B, TSBP1, CCDC25, LOC285097, C21orf91, CPLANE1,
RPL22L1, B4GALT7, CAMK2N1, CNTNAP3P2, URI1, SELENOW, EEF2KMT, ALDH2, FGG, ALPG, ZC3H7B, MAPT-IT1, EIF4E2, BCL2L12, ATP2A2, PDE4B, RNF7, C19orf33, H2AC16, COPG2, HPCAL1, FAM241B, ID1, UQCC2, DNAH3,
RPS4X, TGOLN2, KYAT1, ARLN, LAMTOR4, RBP2, NECTIN3, BICRA, FCN1, NPC2, NUP43, TICAM1, RHOB, LINC01101, ASB6, RNASEH2C, NDUFA6, LRFN2, ZRSR2, PLPPR3, RPL36A, PTGS2, PKD2L1, HAUS4, DUSP23,
DTX3, DNPH1, TTC28, XPO1, EBF2, PCGF1, HNRNPA2B1, OR9K2, KLK6, D2HGDH, MIS18A, UQCRFS1, AGRP, CCL20, WDR81, SLC25A34, IGLC1, CYTOR, ADAM17, CZIB, GAST, NDUFB6, HSPA2, SLC25A29, CYLD,
RPS21, SMAD3, TNFRSF6B, CACNG6, MAPK8IP3, RPL22, ERP29, C16orf78, AP2S1, LOC401433, ZNF542P, TOLLIP, WHRN, IL17A, DYNLL1, FGB, CD276, ZHX3, SLC39A13, HSPB6, BMP2, DNHD1, ENY2, STARD7-AS1, SRSF1,
PUSL1, ARL8B, HCAR1, KRT8, IER3IP1, H2AC8, RXRA, PCOTH, THADA, VMA22, PNPT1, SLC1A4, ATP5ME, PIN1, LOC400692, CAMK1D, RPS20P27, SPATA2, YTHDC1, LCE3B, SOD2, NOL7, BBC3, TOP1MT, SSBP1,
SNURF, NDUFV2, TAF15, CCK, KRT18, SLC37A1, SLC25A25, GUCA2A, SIK1B, RPS17, UNC5A, CCDC59, COX7B, MUCL3, AEBP2, CDKN2D, MASP1, IFI6, UBL5, FOXC1, ACTRT3, CISD1, MYOZ3, PRNP, GDF15,
KRTAP12-4, COXFA4L3, GNG11, SOD1, CST3, KANK2, DENND11, KLHDC7B, H2AC6, HLA-DMA, SLC26A1, DYNC1H1, CNP, NUDT1, DACT2, CAMTA1, RPS26, LBR, PRPF3, HBB, RXFP4, PIPSL, CENPW, SNRPD1, HSPE1,
CRELD2, MIR9-1HG, CLCF1, JMJD1C-AS1, DGCR6, COL11A2, BUD31, ELP5, CCDC9, SNRNP70, IRF7, IFIT5, GLS, ELOB, HOXA6, B3GNT3, BOLA3, RPL37, DMAC1, SEMA7A, ALG2, LOC100131000, CALM2, NCR3, ZCRB1,
ATP13A2, NTHL1, APP, H2AC18, GLIPR1, CCDC134, PLAC4, SPDYC, GSTZ1, SPTB, P4HB, UQCRH, HIKESHI, SCP2, SIVA1, KLF14, ZNF580, RPL36AL, COX4I1, FTH1P3, NKX2-1, TBXA2R, PSMD7, SLC22A23, CCT6B,
CXCL5, XPNPEP3, PIN4, CDK5R2, H2AC13, CFD, TUBGCP2, MUM1, STAG3L5P-PVRIG2P-PILRB, BCO2, PARD3, ZC3H12A, ELOC, COMMD6, CENPBD1P, CARMIL3, SFTPC, KIF25-AS1, SPATA3, UBD, COX8A, TST, UBE2B, TXNDC17, COX5A,
LINC00528, ZBTB7B, HEBP2, PPP2R1B, TTC8, MIR4435-2HG, TRAPPC12, MYO18A, FLI1, PNOC, ST3GAL5, DENND5A, RPS29, TMEM171, SMAD1, CHCHD10, ARL17A, CCNE2, RARS1, CDC16, UQCR10, LCE3C, ZNF19, ZNF219, UGDH,
SEMA4D, ENPP7, H3-7, SLC22A1, MYO15B, H3C14, HSD11B1, TAC3, MGST2, ANAPC11, ATP6V0C, RPL12, ATP5MJ, PCK2, FAAP20, ARF3, RPL23AP32, NME2, NDUFB4, FAAP100, CAMSAP3, PTP4A1, C1QA, RPL13AP3, SLC25A4,
HSPD1, QNG1, NCOR1P1, GMPPA, HLA-J, TRIM31, PIP5K1C, NDUFB2, GTF2IRD2, GNG5, OR2B11, STAT1, BID, TRIM74, TIPE2, AHNAK, COXFA4, RBKS, NSA2, H2AC20, FAM24B, PTRH2, MXRA8, FKBP9P1, NPIPB3,
EPB42, IFI44, COX6C, FOXL1, VIL1, ATP5MF, RPL23, NDUFA13, ETFB, SUB1, KYNU, SRI, ATP6V1B2, TUBA1A, KRTAP4-7, PFKFB1, KCNK5, RPL31, CYP4F11, PMS2P5, ENTPD6, RPS27A, PVR, NONO, SERPINF2,
SLC51B, PTTG2, MT1F, TBCA, RGS10, PVALEF, NDUFA1, WWC3, RNASEH1, NME7, BORCS5, TMPRSS12, LINC01465, PROS1, POLR2F, RPA3, PLBD2, APOL1, SLC37A3, MRPL17, LDHA, MEOX2, RPSAP52, HYPK, FUT8-AS1,
DSCAML1, MLKL, DEFB103B, BCAS4, CACNG7, PDCD5, MICOS13, RIPK4, PARK7, HIVEP3, VPS51, ZNF273, SHANK1, ACBD6, GDI2, PSME1, COX5B, GJA3, NMI, ATP1B1, UQCRB, COX17, GRK5, HINT2, HES7,
TXNRD1, REX1BD, JADE2, CHMP4A, PCBP3, PTX4, OSGEPL1, ZNF148, PSMA3, OPTN, CARD6, PKP4, POLR2L, CD63, ZNF511, ATP5F1C, RBFA, WDR97, TFPT, NUP107, VPS9D1, NAA16, RPL37A, CCDC144NL, BASP1,
WNK4, RBM39, SGCG, EIF1, OR1Q1, CCT6A, PI3, H1-2, RPSAP15, MMAB, CA12, MRPL57, IFT20, SAT1, GAR1, TMEM205, C1S, PROKR2, H2AJ, SLC2A5, HNRNPH1, FLNB, RPS27, CIROZ, ENHO,
MGAM2, SEC61G, LAMA5, NXNL2, NDUFS5, DGKK, CALD1, RBM8A, RTN4RL2, WHR1, ASB11, LGR6, SPATA31D5P, LTF, SNRPE, SERP1, FKBP11, MRPL32, CBX4, COBLL1, SDSL, MZT2A, NDUFB8, ANG, RPS15,
ABCA13, SEM1, CADM3, KRTAP9-3, H3C1, LOC645427, SFRP5, TNRC18, CAMKV, SURF2, HAMP, CIAO2A, OSBPL7, NDUFB9, RPL27A, IGFLR1, RTN4R, ADAMTS17, MRPS16, HAUS2, CENPX, CACNA1H, CCL3, MRPL51, C12orf57,
IFI35, FLCN, LAMTOR5, ROMO1, SDF2, OR2M2, TOMM7, HRC, ZNF321P, ISG15, C1QBP, LINC00334, IL25, PBX4, PDK4, NME1-NME2, RPLP2, CTAG1A, DUOXA1, PHF11, LMO1, IFI27L1, TRAPPC2L, MCCD1, SCO2,
ATP9A, PARP9, GOT1, ASAP1, COA6, CEBPB, RPL7, UBE2DNL, BOLA2, LOC100129498, H3-5, MNT, BOLA2-SMG1P6, TNFSF13, MRPS14, RPL9, ALDH16A1, H2AC12, SMPDL3B, RPL30, CAMLG, SEC61B, SLC7A11, ZFAS1, SLC35D4,
SOX6, OLFML2B, COPS9, H2AC14, GPBP1, SNRPN, STEAP1, SYNCRIP, MRPS21, INSL4, TMEM258, TRIML2, BAGE, DCBLD2, RPL23AP64, RBMXL3, MT1M, SHFL, EBPL, BLOC1S2, GLRX, CXCR2, SLIRP, PSME2, PRKAR1A,
ZFAND2A, DKK1, RBX1, SPPL2C, NOP53, RSL24D1, TMOD4, IFT25, TIMM9, GTF3C6, F7, IFI27L2, KPTN, LOC100131174, CASTOR3P, ATP5MK, ICAM2, LRTM2, FMC1, H3C2, BLVRB, DKFZP779L1853, MSRA, TFRC, DDT,
ELOF1, LYPLAL1, DDX55, MRPL52, TESC, LMO2, SLC25A22, LOC100129112, OSTM1, EPB41L2, CFHR1, LOC439911, RBP5, CEBPG, IFI27, GH1, NDUFS6, NR0B1, CCNL1, PSMB9, KIRREL3-AS3, ZNF608, CRTAC1, USP3, IL13RA2,
GBP6, CRACR2B, MRPS24, PFDN4, H2AC21, VPS18, POLR2H, MTCL1, PRKRIP1, SEL1L3, EMC7, RPL21P44, PLEKHF1, SSR1, MAPK3, MIX23, NECAB2, NDUFC1, EPB41L4A-AS1, AURKAIP1, RASAL2, CIB1, ENSA, SEMA4C, PILRB,
ATP5MGL, NDUFB1, FEZ2, SNRPF, OR10A4, KRT13, CDKN3, SPTAN1, DRICH1, CLTA, H2AC7
